GK01981
Homo sapiens, Harmonizome dataset DeepCoverMOA Drug Mechanisms of Action

Link: https://pubchem.ncbi.nlm.nih.gov/compound/2808202
Set type: drug perturbation
Association: gene-small molecule associations by differential expression of gene following small molecule perturbation
Measurement: protein expression by mass spectrometry

High expression (100):
- KLHL23 (kelch like family member 23)
- SLC16A6 (solute carrier family 16 member 6)
- RPL36A (ribosomal protein L36a)
- NUDT14 (nudix hydrolase 14)
- GALNT4 (polypeptide N-acetylgalactosaminyltransferase 4)
- NFE2L3 (NFE2 like bZIP transcription factor 3)
- KMT2B (lysine methyltransferase 2B)
- KMT2C (lysine methyltransferase 2C)
- PRRX2 (paired related homeobox 2)
- MSANTD4 (Myb/SANT DNA binding domain containing 4 with coiled-coils)
- MIDN (midnolin)
- TBX3 (T-box transcription factor 3)
- HAS3 (hyaluronan synthase 3)
- ADGRF1 (adhesion G protein-coupled receptor F1)
- C6orf141 (chromosome 6 open reading frame 141)
- PDE7A (phosphodiesterase 7A)
- ALDH1A3 (aldehyde dehydrogenase 1 family member A3)
- NR3C1 (nuclear receptor subfamily 3 group C member 1)
- CPN1 (carboxypeptidase N subunit 1)
- AREL1 (apoptosis resistant E3 ubiquitin protein ligase 1)
- YIF1A (Yip1 interacting factor homolog A, membrane trafficking protein)
- FGFBP1 (fibroblast growth factor binding protein 1)
- TSPAN31 (tetraspanin 31)
- H2AC18 (H2A clustered histone 18)
- F2R (coagulation factor II thrombin receptor)
- RNF19B (ring finger protein 19B)
- PRAG1 (PEAK1 related, kinase-activating pseudokinase 1)
- BBS4 (Bardet-Biedl syndrome 4)
- DNAJC24 (DnaJ heat shock protein family (Hsp40) member C24)
- AKIRIN2 (akirin 2)
- NR2F2 (nuclear receptor subfamily 2 group F member 2)
- DTD2 (D-aminoacyl-tRNA deacylase 2)
- ZC3HAV1 (zinc finger CCCH-type containing, antiviral 1)
- ADAT2 (adenosine deaminase tRNA specific 2)
- STK40 (serine/threonine kinase 40)
- SSPOP (SCO-spondin, pseudogene)
- ATXN7L3B (ataxin 7 like 3B)
- NDEL1 (nudE neurodevelopment protein 1 like 1)
- GDF15 (growth differentiation factor 15)
- PRR36 (proline rich 36)
- TERF1 (telomeric repeat binding factor 1)
- MYORG (myogenesis regulating glycosidase)
- USPL1 (ubiquitin specific peptidase like 1)
- SUPT7L (SPT7 like, STAGA complex subunit gamma)
- ZNF761 (zinc finger protein 761)
- KLHL22 (kelch like family member 22)
- C15orf61 (chromosome 15 open reading frame 61)
- EREG (epiregulin)
- ABHD18 (abhydrolase domain containing 18)
- UBE2B (ubiquitin conjugating enzyme E2 B)
- TCEANC2 (transcription elongation factor A N-terminal and central domain containing 2)
- IQCE (IQ motif containing E)
- NRBP2 (nuclear receptor binding protein 2)
- ZNF669 (zinc finger protein 669)
- TREX1 (three prime repair exonuclease 1)
- CKM (creatine kinase, M-type)
- DOLK (dolichol kinase)
- TLCD3A (TLC domain containing 3A)
- TRAPPC6A (trafficking protein particle complex subunit 6A)
- EIF4EBP2 (eukaryotic translation initiation factor 4E binding protein 2)
- ST7 (suppression of tumorigenicity 7)
- GET1 (guided entry of tail-anchored proteins factor 1)
- NFE2L2 (NFE2 like bZIP transcription factor 2)
- RNF13 (ring finger protein 13)
- PAFAH1B2 (platelet activating factor acetylhydrolase 1b catalytic subunit 2)
- DNASE1L1 (deoxyribonuclease 1 like 1)
- OTUB2 (OTU deubiquitinase, ubiquitin aldehyde binding 2)
- ZNF557 (zinc finger protein 557)
- CYB5D2 (cytochrome b5 domain containing 2)
- AP1S3 (adaptor related protein complex 1 subunit sigma 3)
- SLC17A5 (solute carrier family 17 member 5)
- POLR1H (RNA polymerase I subunit H)
- PWWP3B (PWWP domain containing 3B)
- MBTD1 (mbt domain containing 1)
- LSM10 (LSM10, U7 small nuclear RNA associated)
- TIMM23B (translocase of inner mitochondrial membrane 23 homolog B)
- CEP128 (centrosomal protein 128)
- ACSL6 (acyl-CoA synthetase long chain family member 6)
- BRD8 (bromodomain containing 8)
- N4BP2L2 (NEDD4 binding protein 2 like 2)
- ACTL8 (actin like 8)
- TBP (TATA-box binding protein)
- SNX15 (sorting nexin 15)
- ZNRD2 (zinc ribbon domain containing 2)
- ABRACL (ABRA C-terminal like)
- HLA-F (major histocompatibility complex, class I, F)
- CDC42SE2 (CDC42 small effector 2)
- TRAPPC2L (trafficking protein particle complex subunit 2L)
- ZNF566 (zinc finger protein 566)
- ZNF274 (zinc finger protein 274)
- ALKBH5 (alkB homolog 5, RNA demethylase)
- UBE2A (ubiquitin conjugating enzyme E2 A)
- CPAP (centrosome assembly and centriole elongation protein)
- GID8 (GID complex subunit 8 homolog)
- NFYB (nuclear transcription factor Y subunit beta)
- HSPA8 (heat shock protein family A (Hsp70) member 8)
- GOLGA4 (golgin A4)
- DDX60L (DExD/H-box 60 like)
- CPE (carboxypeptidase E)
- ASAP3 (ArfGAP with SH3 domain, ankyrin repeat and PH domain 3)

Low expression (99):
- P3H2 (prolyl 3-hydroxylase 2)
- PREX1 (phosphatidylinositol-3,4,5-trisphosphate dependent Rac exchange factor 1)
- TOB2 (transducer of ERBB2, 2)
- TET3 (tet methylcytosine dioxygenase 3)
- RASSF1 (Ras association domain family member 1)
- PIP (prolactin induced protein)
- MTSS2 (MTSS I-BAR domain containing 2)
- CBFA2T2 (CBFA2/RUNX1 partner transcriptional co-repressor 2)
- B2M (beta-2-microglobulin)
- NOS1 (nitric oxide synthase 1)
- SAXO6 (stabilizer of axonemal microtubules 6)
- FKBP1A (FKBP prolyl isomerase 1A)
- GRAMD2B (GRAM domain containing 2B)
- XBP1 (X-box binding protein 1)
- SULT1C2 (sulfotransferase family 1C member 2)
- KLK6 (kallikrein related peptidase 6)
- ADAMTS14 (ADAM metallopeptidase with thrombospondin type 1 motif 14)
- AHR (aryl hydrocarbon receptor)
- NOP10 (NOP10 ribonucleoprotein)
- YPEL5 (yippee like 5)
- C8orf76 (chromosome 8 open reading frame 76)
- FBXO44 (F-box protein 44)
- MYH16 (myosin heavy chain 16)
- TINAGL1 (tubulointerstitial nephritis antigen like 1)
- PPFIBP1 (PPFIB scaffold protein 1)
- ERVK3-1 (endogenous retrovirus group K3 member 1)
- VAV1 (vav guanine nucleotide exchange factor 1)
- DNAH2 (dynein axonemal heavy chain 2)
- HSP90AB3P (heat shock protein 90 alpha family class B member 3, pseudogene)
- GREB1 (growth regulating estrogen receptor binding 1)
- PCSK6 (proprotein convertase subtilisin/kexin type 6)
- KIAA0232 (KIAA0232)
- SRRD (SRR1 domain containing)
- ZBTB4 (zinc finger and BTB domain containing 4)
- CDK10 (cyclin dependent kinase 10)
- IGFN1 (immunoglobulin like and fibronectin type III domain containing 1)
- VMP1 (vacuole membrane protein 1)
- GLUL (glutamate-ammonia ligase)
- ZIC2 (Zic family zinc finger 2)
- STK25 (serine/threonine kinase 25)
- E2F8 (E2F transcription factor 8)
- BMP4 (bone morphogenetic protein 4)
- DNAH14 (dynein axonemal heavy chain 14)
- SLC3A2 (solute carrier family 3 member 2)
- OPTN (optineurin)
- JPT1 (Jupiter microtubule associated homolog 1)
- APLP1 (amyloid beta precursor like protein 1)
- KIAA0753 (KIAA0753)
- C2CD3 (C2 domain containing 3 centriole elongation regulator)
- GNG5 (G protein subunit gamma 5)
- TSPAN9 (tetraspanin 9)
- H1-0 (H1.0 linker histone)
- ALS2CL (ALS2 C-terminal like)
- UST (uronyl 2-sulfotransferase)
- GAREM1 (GRB2 associated regulator of MAPK1 subtype 1)
- TMEM97 (transmembrane protein 97)
- CKS2 (CDC28 protein kinase regulatory subunit 2)
- PLCB4 (phospholipase C beta 4)
- SON (SON DNA and RNA binding protein)
- NAT9 (N-acetyltransferase 9)
- LIX1L (limb and CNS expressed 1 like)
- ARSK (arylsulfatase family member K)
- ZIC5 (Zic family zinc finger 5)
- USB1 (U6 snRNA biogenesis phosphodiesterase 1)
- MAZ (MYC associated zinc finger protein)
- ATP2C2 (ATPase secretory pathway Ca2+ transporting 2)
- TMEM135 (transmembrane protein 135)
- YAF2 (YY1 associated factor 2)
- GALK2 (galactokinase 2)
- BAG4 (BAG cochaperone 4)
- GRN (granulin precursor)
- TM2D3 (TM2 domain containing 3)
- CTDSP1 (CTD small phosphatase 1)
- CLN3 (CLN3 lysosomal/endosomal transmembrane protein, battenin)
- CSNK1G3 (casein kinase 1 gamma 3)
- SIAH2 (siah E3 ubiquitin protein ligase 2)
- ATG4B (autophagy related 4B cysteine peptidase)
- UQCRQ (ubiquinol-cytochrome c reductase complex III subunit VII)
- HEXIM1 (HEXIM P-TEFb complex subunit 1)
- FCHSD2 (FCH and double SH3 domains 2)
- ROGDI (rogdi atypical leucine zipper)
- CALU (calumenin)
- NEK3 (NIMA related kinase 3)
- ARID5B (AT-rich interaction domain 5B)
- PLEKHA3 (pleckstrin homology domain containing A3)
- OAF (out at first homolog)
- HMGB2 (high mobility group box 2)
- TTLL4 (tubulin tyrosine ligase like 4)
- TRANK1 (tetratricopeptide repeat and ankyrin repeat containing 1)
- PPP1R26 (protein phosphatase 1 regulatory subunit 26)
- ZCCHC24 (zinc finger CCHC-type containing 24)
- SPCS1 (signal peptidase complex subunit 1)
- SUMO2 (small ubiquitin like modifier 2)
- ABCB1 (ATP binding cassette subfamily B member 1)
- ARHGEF28 (Rho guanine nucleotide exchange factor 28)
- GON7 (GON7 subunit of KEOPS complex)
- RTN2 (reticulon 2)
- STARD3NL (STARD3 N-terminal like)
- CNTNAP1 (contactin associated protein 1)
